Imiquimod (maleate)_NCI-H2122
Homo sapiens, Harmonizome dataset Tahoe Therapeutics Tahoe 100M Perturbation Atlas

Imiquimod (maleate) perturbation in NCI-H2122 cell line (Tahoe Therapeutics)

Set type: drug perturbation
Association: gene-drug perturbation associations by differential expression of gene following drug perturbation
Measurement: gene expression by RNA-seq

Increased expression (100):
ASPH, LAMB3, DST, GPC6, MKLN1, KRT17, CAMTA1, PTPN12, ITGA2, DYRK1A, HNRNPA2B1, ERRFI1, ACTN4, RUNX1, C3, TPR, TOP1, AGFG1, RPL37A, LAMC2, ATP13A3, ZC3HAV1, MACROD2, DSCAM, USP53,
RPS4X, CTNND1, NAMPT, DSTN, UBR5, PRELID2, NUFIP2, ZFAND6, NUCKS1, RFC3, GNB1, IER3, PATJ, NDRG1, MAGI2, SAMD4A, SYT1, WDR26, MCL1, ATP2C2, PRRC2C, TNPO1, RPS24, MAML2, GNAS,
BZW1, PCBP2, VMP1, RPLP2, TRIO, TCF7L2, SLC5A3, SPAG9, RPS8, ITGB1, ERO1A, TIMP3, ANKRD12, IGF2BP2, LRBA, RPL35A, PLAUR, RPS21, PUM2, PPP1R15A, UBC, CEP95, ANXA1, ROBO2, PGK1,
NEDD4L, ITGB5, DNAJC5, DDX60, LDHA, RICTOR, TSC22D2, TBC1D5, FNDC3B, GPHN, ELL2, RPS23, MT2A, NUMB, GRB10, FNDC3A, RAP1B, NFAT5, SPNS2, SDC4, MYCBP2, RERE, IGF2, FMNL2, ZNF451

Decreased expression (100):
- VIM (vimentin)
- HSP90AA1 (heat shock protein 90 alpha family class A member 1)
- FBXO11 (F-box protein 11)
- EGFR (epidermal growth factor receptor)
- GBE1 (1,4-alpha-glucan branching enzyme 1)
- MACF1 (microtubule actin crosslinking factor 1)
- LMO7 (LIM domain 7)
- FBF1 (Fas binding factor 1)
- LOXL2 (lysyl oxidase like 2)
- BACE2 (beta-secretase 2)
- FTL (ferritin light chain)
- SVIL (supervillin)
- SEMA3C (semaphorin 3C)
- NALF1 (NALCN channel auxiliary factor 1)
- RNF213 (ring finger protein 213)
- MYO1E (myosin IE)
- EFNA5 (ephrin A5)
- IGFBP3 (insulin like growth factor binding protein 3)
- GOLGA4 (golgin A4)
- NAP1L1 (nucleosome assembly protein 1 like 1)
- HSPA5 (heat shock protein family A (Hsp70) member 5)
- DLG1 (discs large MAGUK scaffold protein 1)
- MUC16 (mucin 16, cell surface associated)
- EZR (ezrin)
- PITPNC1 (phosphatidylinositol transfer protein cytoplasmic 1)
- HSP90AB1 (heat shock protein 90 alpha family class B member 1)
- NF1 (neurofibromin 1)
- PDE10A (phosphodiesterase 10A)
- SEC31A (SEC31 homolog A, COPII component)
- SMURF1 (SMAD specific E3 ubiquitin protein ligase 1)
- RPS16 (ribosomal protein S16)
- ASH1L (ASH1 like histone lysine methyltransferase)
- ESYT2 (extended synaptotagmin 2)
- EXT1 (exostosin glycosyltransferase 1)
- ERBIN (erbb2 interacting protein)
- SERPINE1 (serpin family E member 1)
- HSP90B1 (heat shock protein 90 beta family member 1)
- PLOD2 (procollagen-lysine,2-oxoglutarate 5-dioxygenase 2)
- CEMIP (cell migration inducing hyaluronidase 1)
- B2M (beta-2-microglobulin)
- IMMP2L (inner mitochondrial membrane peptidase subunit 2)
- POTEF (POTE ankyrin domain family member F)
- PDE4D (phosphodiesterase 4D)
- MAP4K4 (mitogen-activated protein kinase kinase kinase kinase 4)
- SMOC1 (SPARC related modular calcium binding 1)
- CD55 (CD55 molecule (Cromer blood group))
- PABPC1 (poly(A) binding protein cytoplasmic 1)
- SPTBN1 (spectrin beta, non-erythrocytic 1)
- CRIM1 (cysteine rich transmembrane BMP regulator 1)
- RABGEF1 (RAB guanine nucleotide exchange factor 1)
- FLNB (filamin B)
- SERPINA1 (serpin family A member 1)
- JMJD1C (jumonji domain containing 1C)
- MAST4 (microtubule associated serine/threonine kinase family member 4)
- ZBTB20 (zinc finger and BTB domain containing 20)
- SMAD3 (SMAD family member 3)
- PTMA (prothymosin alpha)
- AKAP9 (A-kinase anchoring protein 9)
- KMT2C (lysine methyltransferase 2C)
- ANXA2 (annexin A2)
- ERC2 (ELKS/RAB6-interacting/CAST family member 2)
- STC1 (stanniocalcin 1)
- GAPDH (glyceraldehyde-3-phosphate dehydrogenase)
- PPP2R2A (protein phosphatase 2 regulatory subunit Balpha)
- HNRNPC (heterogeneous nuclear ribonucleoprotein C)
- IFIH1 (interferon induced with helicase C domain 1)
- ZMYND8 (zinc finger MYND-type containing 8)
- PAG1 (phosphoprotein membrane anchor with glycosphingolipid microdomains 1)
- RPL31 (ribosomal protein L31)
- IGF1R (insulin like growth factor 1 receptor)
- NIPBL (NIPBL cohesin loading factor)
- RPL11 (ribosomal protein L11)
- PARD3 (par-3 family cell polarity regulator)
- MEF2A (myocyte enhancer factor 2A)
- YWHAZ (tyrosine 3-monooxygenase/tryptophan 5-monooxygenase activation protein zeta)
- SLTM (SAFB like transcription modulator)
- CTNNA1 (catenin alpha 1)
- LIMCH1 (LIM and calponin homology domains 1)
- AKAP12 (A-kinase anchoring protein 12)
- RPS12 (ribosomal protein S12)
- GPRC5A (G protein-coupled receptor class C group 5 member A)
- TMEM87A (transmembrane protein 87A)
- AHNAK (AHNAK nucleoprotein)
- HLA-B (major histocompatibility complex, class I, B)
- HMGA2 (high mobility group AT-hook 2)
- RAB11FIP1 (RAB11 family interacting protein 1)
- TJP1 (tight junction protein 1)
- RPS19 (ribosomal protein S19)
- DOCK4 (dedicator of cytokinesis 4)
- FN1 (fibronectin 1)
- RSAD2 (radical S-adenosyl methionine domain containing 2)
- B4GALT5 (beta-1,4-galactosyltransferase 5)
- MDM2 (MDM2 proto-oncogene)
- IGF2R (insulin like growth factor 2 receptor)
- MGAT5 (alpha-1,6-mannosylglycoprotein 6-beta-N-acetylglucosaminyltransferase)
- SERPINB1 (serpin family B member 1)
- RPS6 (ribosomal protein S6)
- ARHGAP21 (Rho GTPase activating protein 21)
- NFKBIZ (NFKB inhibitor zeta)
- IQGAP1 (IQ motif containing GTPase activating protein 1)
